# NOP56

Organism: Homo sapiens
Source: Harmonizome dataset CM4AI KOLF21J CRISPRi Gene Perturbation Atlas
Set type: gene perturbation
Association: gene-gene perturbation associations by differential expression of gene A following perturbation of gene B
Measurement: gene expression by RNA-seq

NOP56 ribonucleoprotein. Nop56p is a yeast nucleolar protein that is part of a complex with the nucleolar proteins Nop58p and fibrillarin. Nop56p is required for assembly of the 60S ribosomal subunit and is involved in pre-rRNA processing. The protein encoded by this gene is similar in sequence to Nop56p and is also found in the nucleolus. Multiple transcript variants encoding several different isoforms have been found for this gene, but the full-length nature of most of them has not been determined. [provided by RefSeq, Jan 2009] (NCBI Entrez Gene Database, 10528)

Increased expression (318):
PER1, IGSF1, BTBD6, B3GNT4, PAOX, DNALI1, PDRG1, STK31, KCNJ12, NKAP, ZNF829, PYROXD2, SERP2, GTF2IRD2B, STRIP1, KDM4D, C5orf63, EBF1, TSPOAP1, NBPF15, MINAR1, GDPGP1, TAS2R30, ZNF835, ZNF470,
FYB2, H3C6, TAS2R4, NR1D1, OR6A2, PCGF5, TRIM47, SPACA9, CTSA, TCP11L2, SERPINE2, SNED1, IL15, VWA2, MSH2, TCF15, UGT8, SPIDR, DNAJC24, CSMD1, NUDT6, SLC6A2, ELMO3, SPINK4, RP1L1,
PLXDC1, CYTIP, NANOS1, NKAPL, MAP3K7CL, NPR1, VWA5B1, GRHL3, USP21, BNIPL, NIPSNAP3B, SIK1, LRRTM1, FAM24B, NECAB2, NUAK2, EYS, ZNF469, MSN, XCL1, EFNA1, MORN3, GYPE, PNCK, TGFB2,
C11orf86, TRIM74, SERF1A, PTGFR, ABCG4, CTNNAL1, PTGER3, NOL3, HTD2, PDLIM4, SOX13, FETUB, OSGIN1, ERN2, TNFSF15, IL5RA, METTL24, GJB3, CACNG5, CORT, LYVE1, SLC16A3, NPSR1, NUDT2, IFT70B,
ZNF524, PNLIPRP2, LIN9, SIM1, RHCE, DUSP2, ELOVL2, SLC2A9, BATF3, TMPRSS5, NOTCH2NLB, ABCA9, UBE2QL1, TXNRD3, ZNF688, MOV10L1, KY, FAM13C, LOC122526780, SMIM31, TMEM225B, LRMDA, ITPRID1, SCAND3, ALKAL1,
WASHC1, MARCHF10, CPHXL2, TENT4A, RXYLT1, GOLGA6L7, SLC7A14, PSPN, STAT4, BEST1, ARHGAP15, KCNG2, AGT, CYP2F1, LCA5, CLDN5, PCDHB16, ZFP28, PIWIL2, IFIT2, PCDHA5, GSPT1, RILP, LIPG, EFHB,
DNAI1, KLF12, LYSMD2, MEOX2, DENND3, PPM1M, RBM48, GTSF1, RGS20, GUCY1A2, RUNX1, HSPB6, BHLHA9, ZNF575, DMBX1, IFNLR1, HLA-DRA, SIM2, HCN4, LDHAL6A, TSSK3, ASCC2, SOWAHD, SMIM23, CDHR1,
MCM8, LRRIQ3, TLL1, WFDC1, GOLGA6C, ADAM8, HPD, MAMLD1, UTP14A, C19orf44, TMEM135, MUC19, THNSL1, NRIP3, CNKSR1, HSPA1L, F10, ZFAND2A, THADA, CDC20B, CST1, SIT1, EFCAB3, EHF, C6orf163,
ZDHHC11B, KLHL6, C11orf98, KLRB1, KLRG2, C12orf60, S100Z, SSC5D, SCARF2, ZCCHC18, NAT1, PDCL, EXD1, AHRR, GPRC6A, TM4SF19, PGLS, SP140L, WNT3, SYT5, ADRA2C, BHLHA15, GOLGA8T, GALNTL6, UPK1A,
OGFR, C19orf18, TSPAN16, RNF123, ZNF843, LRRC19, CALR3, LRP2, GADD45G, GDPD4, SIGLEC10, TSPYL2, LYPD3, RIBC2, MYLK4, ACTR3B, RAPGEF1, SLA, MMAA, PHACTR4, CCT6B, SERTM1, DNAH2, DGKK, SGCG,
SAXO2, PCDHGA12, ST8SIA4, RRM2B, PFKFB1, CYSRT1, ELMOD1, FLT4, HIGD1B, RHOJ, CHTF8, CD36, FAM181B, IKZF1, SH3RF2, RAB24, MOGAT1, KCNE5, SUSD5, GNRH2, HEPHL1, C1S, CRYGS, TBATA, HLA-DRB1,
ATOH8, AVP, PRDM13, BMP3, TSHZ1, SLIT1, EFEMP2, AZU1, ABHD1, BAG3, SCGB2A2, BOLL, LIG4, B4GALT7, CLK2, SERPIND1, PAG1, CPZ, P2RX7, ZNHIT2, MRPS25, C8orf58, FBXO32, NACAD, ABHD4,
CYP2B6, SPDYE2B, ADAM28, ADAM29, CASR, TBXAS1, C22orf23, SVIL, MFNG, CD8B, RERGL, KCNJ10, ZNF536, GHR, EXOSC9, ZXDA, PTGDR, ATP6V0A4

Decreased expression (182):
TSC22D3 ERMARD SMIM10L2A PHKA1 NOS1 DDX60L IPO4 ANKRD13D GALE KLHL9 SGIP1 MFAP3 SGK3 ZNF212 NOTCH2NLA KLRG1 PSEN2 CCDC124 ZKSCAN8 KLHL8 SFRP1 TMEM115 ZNF263 DYRK3 C19orf47
DCLRE1A PORCN C2orf15 FRRS1 KIAA0040 HS1BP3 NCBP2 ZNF613 LIN54 SELENON INA TMUB1 ALDH16A1 CCDC169 TPRA1 ZBTB4 DPF2 TAOK2 ZCCHC9 AGTRAP ATP6V1A ZNF18 SMN2 SIK3 GRIA1
LRRC37A KMT2A PLCH1 ARHGAP33 TMEM198 NCOR1 MICALL1 EHBP1 CASP9 SUZ12 PCDHB5 SMAP1 ZNF200 IDH2 KDM6B C1orf216 KLF11 ASB2 TMEM44 EMG1 UTF1 TBC1D30 ADD2 ZNF224 NCKIPSD
YIPF2 SPATS2 ARHGAP45 CFAP298 SEPTIN4 SLF2 BRD3OS TRMT9B CCDC194 ZNF449 ALOX5 MBD5 CCDC15 CXorf38 SPDYE18 MFSD2B ZFP2 UBXN4 ZNF28 OSCP1 SLC12A2 TATDN1 ESRP2 MRPL33 SAMD14
CDC42BPB SYT17 GPSM3 PGCKA1 SYT4 SH2D3C HOOK2 ZSCAN12 DKC1 KIF21B ZNF700 SMAD7 CLIC1 SUPT20H ANKLE1 ARHGAP25 BDH1 FRZB DACT1 TTYH2 PICK1 AK8 PSKH1 C2CD4B CYFIP2
NUP188 NAT9 TMEM253 RNGTT PAQR9 NPTXR SLC25A35 CTSC SLC4A8 PTPN23 EBPL ZNF599 ZNF334 MTUS1 CDKN2AIP PNPO CDC50B MTHFSD APCDD1L RPL37 RPL31 TXNDC16 IBTK ATP2A3 DPYSL5
ITGB1BP1 NPTX2 GINM1 RHD GNAZ ZNF692 TBC1D8B RLN2 RAB21 ARRDC4 H2BC10 WAC RASGRF2 CCR10 WBP2NL VSIG10L NAT14 DUT C17orf100 INPP5E ZC3HAV1L NATD1 MMP14 SMARCB1 EYA3
IFI27 CD38 RDH13 CCDC90B TBL2 VRK3 ZNF625
